Organism: Homo sapiens
Source: Harmonizome dataset Tahoe Therapeutics Tahoe 100M Perturbation Atlas
Set type: drug perturbation
Association: gene-drug perturbation associations by differential expression of gene following drug perturbation
Measurement: gene expression by RNA-seq

Increased expression (100):
DST, GBE1, IMMP2L, RAB7A, KCNMA1, TP63, CAPRIN2, MGAT5, ZSWIM6, ZDHHC14, HOMER1, CSMD3, HDAC9, INTS6, RPS12, FMNL2, PRELID2, SEMA3C, FAF1, ANK2, GLS2, FNIP1, MCTP1, IARS1, MYOF,
ABTB2, GNGT1, HSP90AB1, CMIP, CADM2, SDK1, RAD51B, ENO2, KDM4C, FTL, EIF4G3, TTC3, PRKCE, ZCCHC7, SUPT3H, TPT1, EFNA5, PIAS2, HERC4, PSD3, DOCK1, AEBP2, HSPA9, HNRNPC, ACAP2,
TNS3, TRIO, MTHFD1L, ERC1, P4HA1, AGAP1, OSBPL8, GMDS, RPL37A, RPL31, ASAP1, GPHN, RPS3, SPTAN1, HIVEP2, DENND1A, IQCJ-SCHIP1, NEK10, SLCO1B3-SLCO1B7, SHC3, BRD2, SDCCAG8, MB21D2, SND1, JMJD1C,
LYST, OGT, EIF4A2, ADARB1, RUNX1, HSPH1, FER, UBAP2, MYCBP2, TSC22D1, DNAJA1, DPYD, B2M, ZNF638, EHBP1, WDR27, LPP, EGFR, CHCHD3, RPS6, CAMTA1, RPS29, RAPH1, RPS23, LOC102724023

Decreased expression (100):
- VIM (vimentin)
- GPRC5A (G protein-coupled receptor class C group 5 member A)
- TXNRD1 (thioredoxin reductase 1)
- HSPA5 (heat shock protein family A (Hsp70) member 5)
- TM4SF1 (transmembrane 4 L six family member 1)
- MT2A (metallothionein 2A)
- PTMA (prothymosin alpha)
- RAI1 (retinoic acid induced 1)
- CENPF (centromere protein F)
- LOC112694756 (uncharaterized LOC112694756)
- AHNAK (AHNAK nucleoprotein)
- TMSB10 (thymosin beta 10)
- ZMYND8 (zinc finger MYND-type containing 8)
- ACTG1 (actin gamma 1)
- SRGN (serglycin)
- STAT1 (signal transducer and activator of transcription 1)
- HSP90B1 (heat shock protein 90 beta family member 1)
- TOP2A (DNA topoisomerase II alpha)
- MKI67 (marker of proliferation Ki-67)
- SLC38A2 (solute carrier family 38 member 2)
- GPAT3 (glycerol-3-phosphate acyltransferase 3)
- KLF6 (KLF transcription factor 6)
- SMC4 (structural maintenance of chromosomes 4)
- DYNC1H1 (dynein cytoplasmic 1 heavy chain 1)
- SLC20A1 (solute carrier family 20 member 1)
- NUCKS1 (nuclear casein kinase and cyclin dependent kinase substrate 1)
- IGF2BP3 (insulin like growth factor 2 mRNA binding protein 3)
- ERRFI1 (ERBB receptor feedback inhibitor 1)
- AP2B1 (adaptor related protein complex 2 subunit beta 1)
- ZNF217 (zinc finger protein 217)
- EZR (ezrin)
- RIGI (RNA sensor RIG-I)
- KHDRBS1 (KH RNA binding domain containing, signal transduction associated 1)
- ARL6IP1 (ARL6 interacting reticulophagy regulator 1)
- RTN4 (reticulon 4)
- EMP1 (epithelial membrane protein 1)
- RB1CC1 (RB1 inducible coiled-coil 1)
- HMGA1 (high mobility group AT-hook 1)
- PHLDB2 (pleckstrin homology like domain family B member 2)
- NAMPT (nicotinamide phosphoribosyltransferase)
- YWHAZ (tyrosine 3-monooxygenase/tryptophan 5-monooxygenase activation protein zeta)
- GAPDH (glyceraldehyde-3-phosphate dehydrogenase)
- GCNT2 (glucosaminyl (N-acetyl) transferase 2 (I blood group))
- SLC4A7 (solute carrier family 4 member 7)
- GCLM (glutamate-cysteine ligase modifier subunit)
- SERPINB1 (serpin family B member 1)
- TMSB4X (thymosin beta 4 X-linked)
- MT1E (metallothionein 1E)
- ANTXR2 (ANTXR cell adhesion molecule 2)
- LDHA (lactate dehydrogenase A)
- BZW1 (basic leucine zipper and W2 domains 1)
- RAD21 (RAD21 cohesin complex component)
- MIS18BP1 (MIS18 binding protein 1)
- ANLN (anillin, actin binding protein)
- ASPM (assembly factor for spindle microtubules)
- ITGB1 (integrin subunit beta 1)
- ZFR (zinc finger RNA binding protein)
- SERPINB9 (serpin family B member 9)
- TOP1 (DNA topoisomerase I)
- SINHCAF (SIN3-HDAC complex associated factor)
- KIF14 (kinesin family member 14)
- SYNCRIP (synaptotagmin binding cytoplasmic RNA interacting protein)
- HJURP (Holliday junction recognition protein)
- IFNGR2 (interferon gamma receptor 2)
- POLR2A (RNA polymerase II subunit A)
- TPX2 (TPX2 microtubule nucleation factor)
- CANX (calnexin)
- TMEM123 (transmembrane protein 123)
- KPNB1 (karyopherin subunit beta 1)
- TNFRSF10D (TNF receptor superfamily member 10d)
- HMGB2 (high mobility group box 2)
- RGS4 (regulator of G protein signaling 4)
- CKAP5 (cytoskeleton associated protein 5)
- ANXA1 (annexin A1)
- RPL23 (ribosomal protein L23)
- TPM4 (tropomyosin 4)
- SPRY4 (sprouty RTK signaling antagonist 4)
- CENPE (centromere protein E)
- KDM3A (lysine demethylase 3A)
- EIF1 (eukaryotic translation initiation factor 1)
- TMEM41B (transmembrane protein 41B)
- LMAN1 (lectin, mannose binding 1)
- ARID4B (AT-rich interaction domain 4B)
- SEMA3A (semaphorin 3A)
- XPO1 (exportin 1)
- EP300 (EP300 lysine acetyltransferase)
- SOCS6 (suppressor of cytokine signaling 6)
- FERMT1 (FERM domain containing kindlin 1)
- NCAPD2 (non-SMC condensin I complex subunit D2)
- DIAPH3 (diaphanous related formin 3)
- IQGAP1 (IQ motif containing GTPase activating protein 1)
- PAIP2 (poly(A) binding protein interacting protein 2)
- ECT2 (epithelial cell transforming 2)
- CKAP2 (cytoskeleton associated protein 2)
- SMARCC1 (SWI/SNF related BAF chromatin remodeling complex subunit C1)
- PAN3 (poly(A) specific ribonuclease subunit PAN3)
- HNRNPK (heterogeneous nuclear ribonucleoprotein K)
- SMAD3 (SMAD family member 3)
- ADGRG6 (adhesion G protein-coupled receptor G6)
- YBX3 (Y-box binding protein 3)

Set: Volasertib_MIA PaCa-2
Volasertib perturbation in MIA PaCa-2 cell line (Tahoe Therapeutics)
